Anastrozole
Homo sapiens, Enrichr library Proteomics Drug Atlas 2023

Set type: proteins whose abundance changes after treatment with a compound
Resource: https://www.nature.com/articles/s41587-022-01539-0

Up-regulated or higher (143):
- ADAT3 (adenosine deaminase tRNA specific 3)
- ADGRA3 (adhesion G protein-coupled receptor A3)
- ALDOC (aldolase, fructose-bisphosphate C)
- ALG14 (ALG14 UDP-N-acetylglucosaminyltransferase subunit)
- ANKRD10 (ankyrin repeat domain 10)
- ANP32A (acidic nuclear phosphoprotein 32 family member A)
- ATP5PD (ATP synthase peripheral stalk subunit d)
- ATP5PF (ATP synthase peripheral stalk subunit F6)
- BANF1 (barrier to autointegration nuclear assembly factor 1)
- BET1L (Bet1 golgi vesicular membrane trafficking protein like)
- CACNA2D2 (calcium voltage-gated channel auxiliary subunit alpha2delta 2)
- CALM2 (calmodulin 2)
- CDC34 (cell division cycle 34, ubiquitin conjugating enzyme)
- CDCA7 (cell division cycle associated 7)
- CENPO (centromere protein O)
- CENPP (centromere protein P)
- CIAO2B (cytosolic iron-sulfur assembly component 2B)
- CLCN6 (Cl-/H+ antiporter 6)
- COA7 (cytochrome c oxidase assembly factor 7)
- COPS8 (COP9 signalosome subunit 8)
- CRTC1 (CREB regulated transcription coactivator 1)
- DBI (diazepam binding inhibitor, acyl-CoA binding protein)
- DMD (dystrophin)
- DOCK11 (dedicator of cytokinesis 11)
- DOHH (deoxyhypusine hydroxylase)
- DPY30 (dpy-30 histone methyltransferase complex regulatory subunit)
- DYNLL1 (dynein light chain LC8-type 1)
- EEF1A1 (eukaryotic translation elongation factor 1 alpha 1)
- ELOC (elongin C)
- ERH (ERH mRNA splicing and mitosis factor)
- EWSR1 (EWS RNA binding protein 1)
- FABP5 (fatty acid binding protein 5)
- FAM117A (family with sequence similarity 117 member A)
- FDX1 (ferredoxin 1)
- FGB (fibrinogen beta chain)
- FKBP1A (FKBP prolyl isomerase 1A)
- FKBPL (FKBP prolyl isomerase like)
- GABPB1 (GA binding protein transcription factor subunit beta 1)
- H1-0 (H1.0 linker histone)
- H1-3 (H1.3 linker histone, cluster member)
- H1-4 (H1.4 linker histone, cluster member)
- HINT1 (histidine triad nucleotide binding protein 1)
- HINT2 (histidine triad nucleotide binding protein 2)
- HNRNPA1 (heterogeneous nuclear ribonucleoprotein A1)
- HNRNPA2B1 (heterogeneous nuclear ribonucleoprotein A2/B1)
- HNRNPDL (heterogeneous nuclear ribonucleoprotein D like)
- HPCAL4 (hippocalcin like 4)
- JARID2 (jumonji and AT-rich interaction domain containing 2)
- KCTD18 (potassium channel tetramerization domain containing 18)
- LMF1 (lipase maturation factor 1)
- LZTFL1 (leucine zipper transcription factor like 1)
- MAPK8IP3 (mitogen-activated protein kinase 8 interacting protein 3)
- MARCHF6 (membrane associated ring-CH-type finger 6)
- MED10 (mediator complex subunit 10)
- METAP1 (methionyl aminopeptidase 1)
- MRPS24 (mitochondrial ribosomal protein S24)
- NDOR1 (NADPH dependent diflavin oxidoreductase 1)
- NDRG1 (N-myc downstream regulated 1)
- NDUFAB1 (NADH:ubiquinone oxidoreductase subunit AB1)
- NFIA (nuclear factor I A)
- NHSL1 (NHS like 1)
- NNT (nicotinamide nucleotide transhydrogenase)
- NOVA1 (NOVA alternative splicing regulator 1)
- NPHP4 (nephrocystin 4)
- NPM3 (nucleophosmin/nucleoplasmin 3)
- NR2C2AP (nuclear receptor 2C2 associated protein)
- NUDCD2 (NudC domain containing 2)
- ONECUT2 (one cut homeobox 2)
- PAIP2 (poly(A) binding protein interacting protein 2)
- PFDN5 (prefoldin subunit 5)
- PFKFB4 (6-phosphofructo-2-kinase/fructose-2,6-biphosphatase 4)
- PGGHG (protein-glucosylgalactosylhydroxylysine glucosidase)
- PHKG2 (phosphorylase kinase catalytic subunit gamma 2)
- PHRF1 (PHD and ring finger domains 1)
- PLEKHA2 (pleckstrin homology domain containing A2)
- PLOD2 (procollagen-lysine,2-oxoglutarate 5-dioxygenase 2)
- POLR2I (RNA polymerase II subunit I)
- PPARD (peroxisome proliferator activated receptor delta)
- PPP1R2B (PPP1R2 family member B)
- PPP2R3A (protein phosphatase 2 regulatory subunit B''alpha)
- PPP3R1 (protein phosphatase 3 regulatory subunit B, alpha)
- PROS1 (protein S)
- PTBP2 (polypyrimidine tract binding protein 2)
- PTMA (prothymosin alpha)
- PTMS (parathymosin)
- PTRHD1 (peptidyl-tRNA hydrolase domain containing 1)
- RAB5IF (RAB5 interacting factor)
- RANBP1 (RAN binding protein 1)
- RAP1GAP (RAP1 GTPase activating protein)
- RBM23 (RNA binding motif protein 23)
- RCHY1 (ring finger and CHY zinc finger domain containing 1)
- RFLNB (refilin B)
- RHOB (ras homolog family member B)
- RHOC (ras homolog family member C)
- RIC8B (RIC8 guanine nucleotide exchange factor B)
- RMI2 (RecQ mediated genome instability 2)
- RNF141 (ring finger protein 141)
- RNF220 (ring finger protein 220)
- RPL15 (ribosomal protein L15)
- RPL26 (ribosomal protein L26)
- RPL37 (ribosomal protein L37)
- RPP14 (ribonuclease P/MRP subunit p14)
- RPS27A (ribosomal protein S27a)
- S100A2 (S100 calcium binding protein A2)
- SARDH (sarcosine dehydrogenase)
- SGTA (small glutamine rich tetratricopeptide repeat co-chaperone alpha)
- SH3BGRL (SH3 domain binding glutamate rich protein like)
- SLC25A21 (solute carrier family 25 member 21)
- SLC30A5 (solute carrier family 30 member 5)
- SMN1 (survival of motor neuron 1, telomeric)
- SNU13 (small nuclear ribonucleoprotein 13)
- SOCS6 (suppressor of cytokine signaling 6)
- SP100 (SP100 nuclear body protein)
- SPATA2L (spermatogenesis associated 2 like)
- SPC24 (SPC24 component of NDC80 kinetochore complex)
- SRD5A3 (steroid 5 alpha-reductase 3)
- SRI (sorcin)
- STK36 (serine/threonine kinase 36)
- SUPT4H1 (SPT4 homolog, DSIF elongation factor subunit)
- TANGO2 (transport and golgi organization 2 homolog)
- TMEM263 (transmembrane protein 263)
- TPM1 (tropomyosin 1)
- TRAF4 (TNF receptor associated factor 4)
- TRIR (telomerase RNA component interacting RNase)
- TSPAN14 (tetraspanin 14)
- TTC1 (tetratricopeptide repeat domain 1)
- TTLL4 (tubulin tyrosine ligase like 4)
- UQCRH (ubiquinol-cytochrome c reductase hinge protein)
- USP46 (ubiquitin specific peptidase 46)
- UTP14C (UTP14C small subunit processome component)
- VWA5B2 (von Willebrand factor A domain containing 5B2)
- VWDE (von Willebrand factor D and EGF domains)
- YWHAQ (tyrosine 3-monooxygenase/tryptophan 5-monooxygenase activation protein theta)
- ZC3HAV1L (ZC3HAV1 like)
- ZCCHC10 (zinc finger CCHC-type containing 10)
- ZNF302 (zinc finger protein 302)
- ZNF317 (zinc finger protein 317)
- ZNF397 (zinc finger protein 397)
- ZNF428 (zinc finger protein 428)
- ZNF524 (zinc finger protein 524)
- ZNF600 (zinc finger protein 600)
- ZNF823 (zinc finger protein 823)
- ZNRF1 (zinc and ring finger 1)

Down-regulated or lower (146):
ITM2B, SPPL2A, SPCS1, ADCK1, CSGALNACT2, TAPT1, DOCK10, SEMA4D, DCAF6, SLC44A2, TRAPPC5, FBXO45, B4GALNT1, SLC12A9, FOXRED2, XIRP2, CCDC158, NOMO1, TMEM64, KIAA0513, LASP1, DGAT1, KIF16B, NRP1, KLHDC8B,
KIAA0930, GAS2L1, COBL, SLC7A5, DES, FSIP2, SHKBP1, SEC11C, C1GALT1C1, SCO1, NR1D2, COL7A1, GDF15, CLDN7, STARD3NL, TTYH2, PDXK, DXO, SLC38A12, TOR2A, CCDC117, VSIG10, LRP5, RAB36, DNAH9,
LSM10, COMMD7, SLC39A6, FURIN, MLF1, PRKD1, NAT9, NEU3, CD63, ANK2, AGO3, KMT2B, PIP5K1A, CADPS2, SERPINE1, CA8, RFT1, HMBOX1, SFMBT1, AURKAIP1, SLC38A1, STYX, KDELR1, DUOX1, ANKRD13A,
CEP128, TCOF1, SYN2, CKM, MSH5, JAG2, PRR36, TMEM237, TM2D3, ZRANB1, RBX1, LAMC2, TYW2, VMP1, SLC27A3, TLCD3A, TMEM147, PPP1R26, SLC12A4, FBXL2, FAM110C, ARL1, PIGL, ERO1B, IFITM3,
CAB39L, VTN, UQCR10, TMOD1, WDR24, VAMP3, DEF8, SRPX, BAK1, CEP295, ICOSLG, HOXA7, TBC1D32, ZMYND19, NIPA1, SNAPC2, CEP89, F5, NAP1L1, GRAMD2B, STX4, TNFSF9, EIF2B4, CNTLN, ELOVL6,
HSPA8, TCAIM, SLC31A1, WHAMM, DOLPP1, SELENOK, VCPKMT, FHL1, MPV17L2, TIFA, TP53I11, CAP2, MCOLN1, NIN, DCBLD1, SLC7A6OS, DUS4L, SLC7A6, SLC4A3, F2, PRSS12
